Organism: Homo sapiens
Source: Harmonizome dataset Tahoe Therapeutics Tahoe 100M Perturbation Atlas
Set type: drug perturbation
Association: gene-drug perturbation associations by differential expression of gene following drug perturbation
Measurement: gene expression by RNA-seq

Increased expression (100):
- NAMPT (nicotinamide phosphoribosyltransferase)
- P4HB (prolyl 4-hydroxylase subunit beta)
- IGFBP3 (insulin like growth factor binding protein 3)
- RBM39 (RNA binding motif protein 39)
- GOLGA4 (golgin A4)
- CD55 (CD55 molecule (Cromer blood group))
- HERC4 (HECT and RLD domain containing E3 ubiquitin protein ligase 4)
- NAV2 (neuron navigator 2)
- ESYT2 (extended synaptotagmin 2)
- PTPN12 (protein tyrosine phosphatase non-receptor type 12)
- FAM13A (family with sequence similarity 13 member A)
- GFPT1 (glutamine--fructose-6-phosphate transaminase 1)
- ZEB2 (zinc finger E-box binding homeobox 2)
- SETD5 (SET domain containing 5)
- UBA6 (ubiquitin like modifier activating enzyme 6)
- GRB10 (growth factor receptor bound protein 10)
- FNDC3B (fibronectin type III domain containing 3B)
- AKAP9 (A-kinase anchoring protein 9)
- NGLY1 (N-glycanase 1)
- ERO1A (endoplasmic reticulum oxidoreductase 1 alpha)
- BIRC6 (baculoviral IAP repeat containing 6)
- SRGAP1 (SLIT-ROBO Rho GTPase activating protein 1)
- MAML2 (mastermind like transcriptional coactivator 2)
- YEATS2 (YEATS domain containing 2)
- CD109 (CD109 molecule)
- TTC3 (tetratricopeptide repeat domain 3)
- RICTOR (RPTOR independent companion of MTOR complex 2)
- PRELID2 (PRELI domain containing 2)
- PTPRR (protein tyrosine phosphatase receptor type R)
- DOCK5 (dedicator of cytokinesis 5)
- OSMR (oncostatin M receptor)
- RAD51B (RAD51 paralog B)
- SRP54 (signal recognition particle 54)
- ADD3 (adducin 3)
- KCNMA1 (potassium calcium-activated channel subfamily M alpha 1)
- ARF4 (ARF GTPase 4)
- ZNF292 (zinc finger protein 292)
- AOPEP (aminopeptidase O (putative))
- ANXA2 (annexin A2)
- USP34 (ubiquitin specific peptidase 34)
- TRIO (trio Rho guanine nucleotide exchange factor)
- KANSL1 (KAT8 regulatory NSL complex subunit 1)
- RBMS3 (RNA binding motif single stranded interacting protein 3)
- RUNX2 (RUNX family transcription factor 2)
- OGA (O-GlcNAcase)
- FBXL13 (F-box and leucine rich repeat protein 13)
- ZCCHC7 (zinc finger CCHC-type containing 7)
- ITCH (itchy E3 ubiquitin protein ligase)
- MON2 (MON2 regulator of endosome-to-Golgi trafficking)
- RARS1 (arginyl-tRNA synthetase 1)
- RBPJ (recombination signal binding protein for immunoglobulin kappa J region)
- MRPS6 (mitochondrial ribosomal protein S6)
- WAC (WW domain containing adaptor with coiled-coil)
- SBF2 (SET binding factor 2)
- CSGALNACT1 (chondroitin sulfate N-acetylgalactosaminyltransferase 1)
- MMAB (metabolism of cobalamin associated B)
- COPA (coat protein complex I subunit alpha)
- TBL1XR1 (TBL1X/Y related 1)
- LRRC49 (leucine rich repeat containing 49)
- TP53BP1 (tumor protein p53 binding protein 1)
- RAB27A (RAB27A, member RAS oncogene family)
- KDM2A (lysine demethylase 2A)
- BACE2 (beta-secretase 2)
- HDAC9 (histone deacetylase 9)
- MAP3K5 (mitogen-activated protein kinase kinase kinase 5)
- SEC31A (SEC31 homolog A, COPII component)
- VEGFA (vascular endothelial growth factor A)
- ESCO1 (establishment of sister chromatid cohesion N-acetyltransferase 1)
- FN1 (fibronectin 1)
- SCFD1 (sec1 family domain containing 1)
- CCDC88A (coiled-coil and HOOK domain protein 88A)
- MYC (MYC proto-oncogene, bHLH transcription factor)
- SUCO (SUN domain containing ossification factor)
- SEC24A (SEC24 homolog A, COPII component)
- TFPI (tissue factor pathway inhibitor)
- CANX (calnexin)
- ZFAND3 (zinc finger AN1-type containing 3)
- CEP250 (centrosomal protein 250)
- PRKRIP1 (PRKR interacting protein 1)
- EPS8 (EGFR pathway substrate 8, signaling adaptor)
- FTH1 (ferritin heavy chain 1)
- MYO1E (myosin IE)
- RASA2 (RAS p21 protein activator 2)
- SEC23A (SEC23 homolog A, COPII component)
- RC3H1 (ring finger and CCCH-type domains 1)
- PYGL (glycogen phosphorylase L)
- ATXN1 (ataxin 1)
- EDIL3 (EGF like and discoidin domains 3)
- GOLGA3 (golgin A3)
- FAM20C (FAM20C golgi associated secretory pathway kinase)
- GOLPH3 (golgi phosphoprotein 3)
- LRBA (LPS responsive beige-like anchor protein)
- FHIP1A (FHF complex subunit HOOK interacting protein 1A)
- SNX13 (sorting nexin 13)
- LIMCH1 (LIM and calponin homology domains 1)
- PIAS2 (protein inhibitor of activated STAT 2)
- JMJD1C (jumonji domain containing 1C)
- PDGFC (platelet derived growth factor C)
- PFKP (phosphofructokinase, platelet)
- MAP2K1 (mitogen-activated protein kinase kinase 1)

Decreased expression (100):
VIM, GAPDH, TMSB10, UBC, HSPA5, CD44, MT2A, HSP90B1, EEF2, PCBP2, FTL, CXCL8, AHNAK, ENO1, HSP90AB1, NRG1, RPS19, NAP1L1, RPL23, PTMA, IER3, RPLP1, NPM1, PABPC1, MTSS1,
PDIA4, LOX, CALR, PDIA3, TM4SF1, RPS27A, TMSB4X, COXFA4L3, PITPNC1, PKM, RPL32, RPL4, CDH13, RPLP2, RPS12, JUN, ITGA2, SERPINE1, MAGI2, EIF1, APBB2, OSBPL8, NCOA7, HIPK2, LDHA,
ANGPTL4, MYH9, STC1, TFPI2, CAMK1D, RPS3, RPL12, B2M, NUMB, PARP14, HSP90AA1, EIF4A1, EIF3B, MARCKS, SP100, ASPH, RPL28, ABTB2, RPL17-C18orf32, PRRC2C, SDK1, LOC112694756, RPS8, S100A10, APP,
AGAP1, SAMD9, ARL6IP1, RPS24, RPL31, POTEF, ACTG1, RPL5, TXNRD1, PNRC1, CCT4, SLC4A7, NEDD4L, S100A6, RPL18, RPL19, IL1B, AADAC, CYP1B1, ZSWIM6, RPL34, COL7A1, CTNNA1, SLC38A1, HPCAL1

Set: Methylprednisolone succinate_NCI-H1792
Methylprednisolone succinate perturbation in NCI-H1792 cell line (Tahoe Therapeutics)
